# Enriched Young Elderly Women GSE94736 1

Organism: Homo sapiens
Source: Enrichr library RNAseq Automatic GEO Signatures Human
Set type: genes differentially expressed between conditions of a GEO RNA-seq study

Up-regulated or higher (250):
PCDH9 CLUHP3 RIBC2 EPHB4 NCSTN IGHM FAM199X SETD1B NBPF14 MCL1 KDELR1 IFT140 MADD RP11-686D22.7 FMNL1 CALM3 PPP6R1 RCC1L WDTC1 GTF2H4 DUS1L CCS ZNF768 LGALS3BP CENPT
TPSB2 PHKA2 LSM7 SBF1 CUL7 MOB3C RP11-80H18.3 CPSF1 GTF3C1 RBM6 SART1 YIPF2 TRMT1 TECPR1 CRAT PIGV IFIT2 ARMH3 IST1 CTDSP2 NR2C2 IFIT3 CTC1 CRACD CIC
ATG4B TONSL TAFAZZIN ZFPM1 UNC45A ZNF517 PMS2 CDC42SE1 CDT1 SNRNP200 RNF123 ARFGAP2 ZNF384 PLEKHM1 UHRF1 CDK5RAP3 ATP10D CRYL1 NHERF1 MMUT PRPF6 VPS72 ACTR1A ALDOA FMC1-LUC7L2
TXNIP KDM5C SKIL LIMD2 TUFM FLII HOXB3 NF2 PIK3R2 SEMA4D MVD SEL1L3 GANAB ALOX5 CHD2 UBE2Z KAT5 NEFH WASF2 TBC1D20 GLUD1 TIA1 PIGO IGHD MBTPS1
UPF1 MOGS ZNF528 DDIT4 ARL6IP4 USP11 DEDD2 ARRDC2 BABAM1 CASP2 FKBP8 HBP1 MED12 CD200R1 KDM4C RPTOR TPCN1 EML3 DONSON RNF44 EEF1G TMUB2 PRKCQ PRR12 MCM7
DGAT1 GNL1 IPO4 UGT2B11 BRWD3 DOT1L PLOD3 TSC2 B4GALT7 GPAA1 RNF40 NELFCD CD99L2 RUSC1 MAST2 RAD54L2 ABHD14A HERC2P2 AP3D1 RAD9A REC8 COG4 APEH NISCH GM2A
HNRNPUL2-BSCL2 NPEPL1 CTPS2 ZGPAT RBM5 YPEL2 IRAK4 DHX34 ACADVL STAT2 MTFR1L NRROS TPRN CDAN1 ADAM19 SLMAP UBA7 ADCY7 EEF2 GRK6 ZBTB39 CEP250 EXD3 PRAF2 HCFC1
CCAR2 ZNF740 SLX1B METTL25B NUP188 MGAT1 NEK3 RIC8A PXMP4 NDUFV1 PRRC2A DHX38 KDM2A CCNG2 ANGEL1 MEGF9 PNRC1 AMT PML PHF12 SIPA1L1 ATG9A ZMIZ1 EIF4G1 MTCH1
STAT1 PC DIS3L PNPLA1 SCRIB RFX5 GTPBP2 TTI2 RAPGEF1 TMEM164 OAZ1 PLXND1 CAD EIF3B PHF21A NUP210 CRAMP1 HDAC1 IKBKB ATG2A GSE1 FAM178B HDLBP COPS7A GPS2
C2orf42 MCAT TNIP1 ASF1B THTPA FURIN IGLC1 GTF3C5 THOC6 KIF22 TMEM219 ELAPOR2 ROBO1 DCTN1 RNF24 TNFAIP3 DTX3L TAPBP YBX3 GTPBP1 CREB3 DPEP2 SPCS2 B4GALT3 JADE2

Down-regulated or lower (250):
UQCRB, FAM156B, EIF1AXP1, PSMA2, CENPE, H2AZ2, NDUFAB1, EIF5B, RPL38, MREG, COX5A, RAB10, RPS20, TFDP1, BOLA2B, MED10, MDH1B, HNRNPA0, RRP15, MOB4, C8orf88, CCNC, MIS18A, PDCD10, TIPRL,
EIF1AD, PTP4A1, GSKIP, DDX21, RAMACL, TBPL1, ARF4, DNAJC19P6, PSMA6, POP4, RPA3, KATNA1, AC008565.1, ENSA, PPAT, STMN1, RPL39, NUCLEOLIN, EAF1, NDUFC1, TPT1, SOD1, SDF2L1, CSTF3, PET100,
TNFRSF13C, COX20, CEBPZ, RPF2, YWHAE, ACOT13, PEX11B, SYPL1, UBR3, PSMA1, RP11-728K20.1, RPL34, LZTFL1, NDUFAF4, WTAP, CAV2, SFT2D2, CRCP, CNIH1, DNAJC19, ATP5MK, ATP5PD, RPS27A, NUS1, RSL24D1,
COA6, RSU1, RPL37, FCGR2A, TRIAP1, TBC1D32, DALRD3, MAPK6, CCDC90B, RPS27, NUTF2, PSMA3, OSTC, POLR2K, ATP5MC3, SPDL1, PTBP3, ATP5PF, SNRPD3, DCAF6, KLLN, UTP20, G3BP1, RP11-641D5.1, LSM14A,
NUCKS1, GTF3A, FAM149B1, PRKAG1, MAGOH, ATP5PB, DCTN6, FARSB, HMGB3, TAOK1, RAN, DDX6, MEMO1, RIOK1, RAD51AP1, MED24, AAMDC, ATP5MG, ATP1B3, TRUB2, FRMD8, RPS13, TIMCC, SIRAL1, TMEM126B,
RPS21, PPHLN1, CAPZA1, ENY2, LSM14B, ZNF146, LXN, SSBP1, POLE3, RP11-49K24.5, ZNF761, SLIRP, TEX35, HIRA, HAUS8, DYNLL1, EIF3E, SRP14, WDR77, PDF, RBX1, RBMS1, ATP6V0C, UBE2C, SMAD9,
PCLAF, NIFK, OST4, ITGAE, PRDX3, KCNAB1, ARL6IP1, YTHDF1, UBE2E1, HIC2, AC004980.9, CALM2, SNRPE, MTFR2, UBE2D2, AK6, SCUBE2, LRRC40, GGCT, NEURL1B, NLRP11, GHITM, IMMP1L, ZBED3, ZCCHC10,
RPL35A, MACROH2A1, PIGS, SPRY3, TPT1P9, SOCS2, NDUFA5, ATP5MJ, NPM1, STK24, DENR, SNRPG, SNRPD1, RPL24, ATP5ME, ACSM2B, TMA16, UTP15, GINS4, SNRPF, RPS23, BZW1, NDUFV2, TUBA1C, TXLNG,
PSMB2, MT2A, MPHOSPH10, TIMM9, UQCRQ, POMP, KNL1, RPS25, RNFT2, GABRB2, ZNF638, COX17, COXFA4, MRPL42, MALSU1, RPL26, RIMBP3C, ERH, NUDT21, LSM3, OBI1, CCDC59, MAPKAP1, COX6A1, TMBIM4,
FEZ2, IMP3, PDGFA, METTL5, METAP2, CAMKMT, PIN4P1, RP5-882O7.1, ASXL2, LRRC75A, TST, MLLT3, FAU, GMNN, POLR3K, SPP2, SUMO3, HMGB3P14, THOC7, PDK1, UNC50, MFN2, GALNT5, GSTM5, DPP10

Study: GSE94736
